Silenced gene: REPIN1
Species: Homo sapiens
Database: CM4AI KOLF21J CRISPRi Gene Perturbation Atlas, Harmonizome

Up-regulated genes (209):
ACADL, ACER1, ACTR1B, ACTR2, ADAM18, ADGRA1, ADGRG7, AGO3, AK7, ANGPTL3, ANGPTL5, ANXA4, APOC4, AQP6, AQP7B, ARHGEF37, ARSH, ASAH2, ASCL3, ASIC5, B3GNT8, B4GALNT2, BIRC2, BRI3, BST1,
BSX, C10orf105, C1orf105, C4orf17, C9, CARD18, CASP8AP2, CCDC154, CCNI2, CELA1, CENPO, CHAD, CHI3L1, CHIT1, CHM, CHRM4, CHRNA1, CHRND, CLEC9A, CMTM6, COL19A1, COMMD4, COQ3, CSNK1A1L, CST11,
CTSW, CXCL16, DDX53, DEPP1, DHRS2, DLG3, DMBX1, DPPA5, DSG3, DUSP18, DUSP26, EDAR, EFCAB3, EHF, EIF3CL, ENTPD3, EPM2A, ESPN, ESPNL, F8A1, FAT2, FBP2, FOXE3, FOXN4, FRA10AC1,
FSHR, GARIN1B, GCSAM, GFI1, GJB3, GML, GNGT2, GOLGA6B, GP1BA, GP5, GPAT2, GPR146, GPR45, GRAMD1A, GREP1, GRIN2C, GUCA1B, H1-6, H3C3, HAL, HAVCR1, HBA1, HDC, HGFAC, HLX,
HMX3, HPR, IGF2, ISY1, KCNA2, KCNE2, KCNT1, KL, KLF14, KLF4, KSR2, LATS2, LGALS13, LOC107986837, LRRC46, LTB, LTF, LY96, MAP3K7CL, MFNG, MKRN3, MMP21, MROH5, MSMP, MTMR11,
MUC22, MUC4, MYH13, MYL10, MYLIP, NCF1, NDP, NEIL1, NKX3-1, NLRP3, NLRP9, NNMT, NOTUM, NPIPB9, NPR3, NPY2R, NR4A3, NRF1, NRN1, NSUN6, NVL, NWD1, OLFM4, OLIG1, OOSP4B,
OR14A2, OR5P3, OR9H1, ORM1, OTUD6A, OXTR, PAEP, PAX7, PCDHB11, PCDHGA2, PNLDC1, POLE, POLH, PPP1R16B, PRDM7, PRG2, PRR4, PTH2, PTP4A1, QRFP, RAG2, RAP1GDS1, RILPL1, RS1, SERPINC1,
SFXN3, SIRPB1, SLC22A16, SLC26A4, SLC36A2, SLC36A3, SLC40A1, SLX4, SMCO1, SOCS3, SPATA25, SPEM2, SPRY2, SSTR5, STRA8, SYNDIG1, TAF1C, TAPT1, TBC1D10C, TCHH, TIMD4, TMEM121, TMEM217, TMEM238L, TOR3A,
TRPM5, TTC16, TWSG1, VPS33B, WNT11, YBX2, ZBTB9, ZNF438, ZNF831
